Organism: Rattus norvegicus
Source: Enrichr library TG GATES 2020
Set type: genes differentially expressed in rat or human cells and tissues after a compound
Resource: https://toxico.nibiohn.go.jp/english/

Genes (1067):
Polr1f, Plxna2, Eif4ebp2, Glrx3, Ywhah, Cd44, Glyctk, Ccl17, Clcn6, Ddx10, S1pr1, Osbpl11, Dars2, Ctps1, Nus1, Flvcr2, Sowahc, Kank2, Mat2a, LOC100912041, Eif2s1, Eaf1, Gemin4, Taf4b, Parp16,
Xpo1, Ralgapa1, Extl1, Creg1, Cpb1, Onecut2, Eef1e1, Rad23b, Kti12, Txnrd1, Dhrs7, Prpf3, Cdc50b, Nop16, Mybl1, Noc2l, Adprs, Glrx, Ppp2ca, Pip4p2, Tgm2, Alkbh1, Gtf2h1, Clcn5, Aimp2,
Rrp12, Nsfl1c, Hmgcs1, Psmd6, Tab3, Dnlz, Psmg3, Prkaa1, Slc20a1, Cyp4f4, Bcl6b, Tacc2, Ywhag, Tnfrsf12a, Btaf1, Xpot, Prmt2ip, Mbnl2, Tmlhe, Mtap, Cgnl1, LOC102550246, Riox1, Rmp24, Tent5a,
Chordc1, Abcc2, PRSS43, Krt18, St6gal1, Kdm8, Hivep1, Myo18a, Cimap1b, Aff4, Cct6a, Ddah1, Eppk1, Hmox1, Cd83, Abca2, Lias, Usp10, Pdrg1, Deptor, Eloa, Ankrd49, Wdr89, Eif5b, Gopc,
Nip7, Tpm3, Rap2c, Riox2, Tp53inp2, Zmym1, Abcc8, Slc7a1, Kctd6, Bmf, Pdk2, Dusp5, Pdgfa, Cd47, Usp2, Enpp4, Pvr, Akap13, Cdkn2aip, Psmd5, Tefm, Thumpd3, Kdm1a, Ptgr3, Gnl2,
Trim27, Tut1, Ankrd46, Mrps18b, Cldnd1, Abtb1, Slc22a7, Phf23, Gnl3, Naa30, Eed, Uroc1, Zbtb35, Abtb3, Fxr1, Atf3, Dbr1, S100a10, Phldb2, Slc30a7, Lysmd2, Cebpz, Med21, Galm, Ss18,
Tomm20, Ppm1g, Cxcl12, Tle2, Zbed3, Tax1bp3, Polr1a, Nup153, Txlng, Mafk, Ddhd2, Ipo11, Ireb2, Polr1d, Nob1, Dnajc2, Adamts7, Cxcl1, Tmem185b, Ifrd1, Trim24, Slc68a1, Mettl15, Abcc3, Cd86,
Lto1, Cct3, Bckdk, Clec4a2, Cipc, Thnsl1, Awat1, Cct8, Ppcs, Bdh1, Med7, Ppp2cb, Chka, Tm2d3, Map4k4, Impdh2, Znrd2, Klc1, Tmed3, Fdft1, Prelid3b, Rnf20, Slco2b1, Gpatch11, Slc39a6,
Ptger3, Urb1, Fhip2a, Ugcg, Ugdh, Lrp2, Itgb5, LOC102555400, Nucleolin, LOC100912002, Ak4, Nploc4, Gsr, G3bp1, Pank3, Tfb1m, Xcl1, Siral2, Phlda2, Trit1, Brix1, Agfg1, Rig1, LOC100909675, Tmbim7,
Sdf2l1, Chd1, Nolc1, Wasl, Dnajb11, Smn1, Bzw2, Atf4, Smagp, Mdn1, Mccc1, Jun, Mdm2, Snrnp48, Hace1, Kiaa1191, Mppe1, Kctd15, Klf4, Fnta, Ccdc120, Timm9, Fgf21, Ptprd, Zc3h8,
Fam98a, Snapc1, Ptrh2, H6pd, Eif3b, Kxd1, H2AW, Taf1d, Jund, Rrs1, Acly, Ddit3, Gsta3, LOC102552369, Anapc2, Ngdn, Pard3, Mettl3, Fosl1, Nifk, Zfand5, Coq10b, Oaz2, EIF3J1, Acaca,
Pald1, Frmpd4, Rpl7l1, Iars1, Crebzf, Otud1, Rcbtb2, Nudt4, Trmt1, Hsp90b1, Prmt5, Ubap1, Ets2, Polr1e, Atp5if1, Aebp2, Dstl1, Lrrc59, Hars1, Tmem80, Cryl1, Psmd12, Coasy, Trib3, Ggct,
Tmem11, Pfdn4, Pcgf5, Hacd1, Esf1, Sbno1, Jpt2, Suox, Yars1, Trak2, St8sia3, Dph5, Nupr1, Ppp1r15a, N4bp1, Sltm, Kras, Lrrfip1, Ccnd2, Ugt2b7, Ppp1r3b, Asap2, Nedd4l, Wdr46, Prmt7,
Rnf103, Pcsk9, Mix23, Ctdsp2, Kansl1, Tp53inp1, Ddx39a, Rnf141, Aimp1, Hdac6, Ltbp4, Mybbp1a, Alg12, Gabarapl1, Smarca4, Snrpd1, Smad5, Crot, Ube2j1, Sez6, Trib1, Raf1, Wnk1, Leo1, Fig4,
Sfi1, Ptprf, Lsm12, Cystm1, Qprt, Kat2b, Spata13, Med13, Ube2f, Ppp4r3a, Oaf, Tgif1, Eml4, Usp1, Abhd6, Poteml2, Cds2, Tmem268, Slc25a28, Zfp639, Naprt, Lrp5, R3hdm2, Ca14, Maff,
Cbll1, Mrm3, Noc4l, Selenos, Fam8a1, Zfyve21, Osgin2, Gart, Hyou1, Nfyb, Retreg1, Eif2b3, Wdr43, Clock, B3gnt2, Pcna, Zfp143, Zfp655, Junb, Zbtb20, Kctd20, Klc4, Phf6, Pcgf6, Mgat4b,
Abat, Fbxo30, Trio, Ak6, Eif1a, Aspdh, Ldlr, Fkbp5, Morf4l2, LOC102552343, Ptprs, Acyp1, Gclc, Slc6a13, Homer1, Luc7l3, Zfp593, Tp53rkb, Sptbn2, Tom1l2, Ago1, Bag5, Mrpl47, Wdr12, Plekhb1,
Veph1, E2f5, Gstm3, Scrn2, Tomm5, Bcor, Gatb, Htatip2, Ube2o, Ccl26, Ctsl, Nans, Sqstm1, LOC102549726, Rnf138, C1h11orf24, Fads2, Ftsj3, Cobl, Ddx20, Rtel1, Cdc34, Ca2, Ltv1, Dhrs3,
Rassf4, LOC100912031, Dnm1l, Lamc1, Pawr, Opn3, Anp32e, Bysl, Cyfip2, Gar1, Txndc5, Utp20, Nt5e, Srpk1, Pik3c2g, Hes1, Nop56, Tcf7l1, Siae, Zc3h15, Aqp8, Ranbp2, Rab30, Rab40b, Cacna1f,
Odc1, Sec22b, Ythdf2, Ubxn2a, Srfbp1, Steap3, Hsf1, Btg3, Acad11, Dnajc21, Rnd1, Trim37, Asf1a, Srsf10, Nmd3, Cavin3, Ncdn, Plk2, Mga, Bloc1s2, Cry2, Nopchap1, Acsl1, Aida, Nle1,
Mims2, Tram1, Aldh6a1, Ipo5, Pklr, Dlgap1, C7h19orf25, Trim35, Btg2, Slc1a4, Mapkapk2, Tent5c, Rars1, Ablim3, Zwint, Tppp, Mrpl49, Tomm70, Dkc1, Pgam5, Rpa2, Polr1b, S100a4, Morc2, Wdr91, Riok3,
Tbl3, Ano9, Rab38, Vps37a, Vxn, Fnbp4, Enc1, Abcg5, Qtrt1, Imp3, Tsc22d2, Fcnb, Tnrc6a, Ap1s3, Adra1b, Gnai3, Coq8a, Cpped1, Alyref, Fastkd5, Lnpk, Cep76, Mid1ip1, Lypd8l1, Nop58,
Ceacam1, Slc16a6, Pno1, Dynlt3, Tardbp, Irf1, Zfp622, Stau2, Pak1ip1, Fabp12, Fat1, Hsp90ab1, Nr4a3, P2rx7, Trmt6, Bche, Mak16, Psmd4, Fam13a, Afg2b, Pprc1, Eif1-ps3, Tcp1, Pink1, Nsdhl,
Psmd14, Macir, Psmd7, Ildr2, Eif6, Lurap1l, Rhob, Setd4, Arhgef19, Zdhhc13, Scaf11, Atp1b1, Kif21a, Rbm27, St3gal6, Nufip1, Wdr74, Hdhd3, Slc2a5, Ppan, Frs2, Polr1c, Lcmt2, Slc7a11, Myo5b,
Afg3l2, Zfr, Plpp3, Atad3a, Ypel3, Arhgap24, Naa15, Nat8f5, Arsa, Gpc4, Slc43a1, Rad17, Pisd, Trim5, Calu, Eif4e2, Pdk4, Angptl2, Ufd1, Ppil3, Plekha1, Srsf1, Snx16, Spata2L, Psat1,
Tubb6, Zfp664, Slc3a2, Nop2, Mcl1, Acss2, Atp6v1b2, Phf20, Net1, Pard6b, Kmt5a, Ociad2, Slc22a23, Bhlhe40, Anapc16, Fads1, Elovl2, Abcc6, Paqr7, Ptgfrn, Ctsh, Zfp518a, Epb41, Mtmr7, Rab6a,
Ier3, Gpx2, Ephx1, Tnfrsf1a, Nol9, Snrpa, Upp1, Ccl3, Uspl1, Them7, Oplah, Wwc3, Creb3, Otud6b, Zdhhc7, Slco2a1, Yeats2, Cyp4a3, Slc6a12, Ddx21, Tasor2, Inhbc, Fcmr, Acer2, Neurl3,
Rbm15, Elovl5, Sema4g, Krr1, Eif1ad, Mettl16, Tma16, Tubb5, Tgs1, Ripk2, Fam174c, Tbc1d31, Gsdmd, Lgals9, Exosc1, Pdp1, Acy3, Nudcd1, Btbd2, Cxxc5, Psmg2, Siglecf, Itgav, Ano7, Myc,
Trmt10c, Arpp19, Hspb8, Slc25a48, Fkbp11, Carhsp1, Slc48a1, Il1r1, Hnrnpdl, Slain2, TCPM1, Cd1d1, Abcb1a, Ipo7, Gtpbp4, Cwc22, Trmt61a, Prps1, Plek, Sptan1, BCL2A1A, Ddx18, Mrps2, Baz1a, Nfe2,
Zmym5, Nxt1, Ctla2a, Aen, Rcn1, Vamp7, Utp25, Nudt14, Tap1, Nmrk1, Hoga1, Rrp15, Rassf1, Znhit6, Klhl21, Lgals3, Kcmf1, Nif3l1, Nsmce3, Nol12, Cldn10, Entpd5, CGCT, Gpcpd1, Atrn,
C5h1orf210, Rrp8, LOC100912093, Nop9, Pafah1b1, Nrg1, Ddx27, Shmt1, Ier5, Mnd1, Luc7l1, Litaf, Ypel5, Zcchc10, Smim24, Rnf19a, Slc15a3, Rnf4, Ddx51, Adarb1, Simc1, Igfals, Dusp6, Oser1, Pelo,
Gstcd, DYNLT1A, Msmo1, Gpr155, LOC102547700, Jmjd6, Aktip, Pnkd, Mylk, Wdr3, Cyp2f4, Bkgd, Ccnd1, Sowahb, Cdr2, Fzd1, Sash1, Eid2, Cinp, Tmem135, Slc4a7, Zfp280d, Tubb4b, Spryd7, Cyp4f6,
Ttc36, Slc39a10, Zfand2a, Slc43a2, Ptgr1, Pnn, Il2rg, Osgin1, Zfp568, Akr1b15, Creld2, Utp15, LOC100909491, Akr7a3, Cdk8, Zfp672, Grhl1, Reps1, Clasp1, Arhgef40, Dbp, Lysmd4, Eepd1, P4ha1, Klf12,
Manf, Cant1, Abca1, Cdkn1a, Bmal1, Aldoa, Utp4, Rab5if, Foxm1, Tsen15, Hsd17b2, Nfia, Pbdc1, Snx10, LOC134484068, Zfp770, Kansl2, Anp32b, Mycbp2, Top1, Hes6, Rapgef4, Tmem230, Ctnnal1, Tef,
LOC100909729, Polr3g, Rbm34, Creb3l2, Eif3a, Tom1, Utp3, Ampd2, Pls1, Phgdh, TMEM167, Tex10, Nup62, Trim47, Ubxn4, Tmem87b, Bbox1, Tiprl, Bfar, Impact, Ndst1, Ruvbl1, Ythdc1, Me1, Agtr1a,
Fdxr, Ddx31, Spsb1, Mafg, Usp14, Lrrc47, Eeig2, Them4, Eif2ak1, Ech1, Timm8a1, Wdr75, Kcnk5, Prkcz, Zfas1, Tfrc, U2surp, Kcnj15, Tdrd3, Adipor2, Sulf2, Slc2a9, Abcc4, Tsr1, Hebp1,
Ap1ar, Snrpd3, Zfp512b, Tkfc, Gdf15, Txnl4b, Snrpf, Gucy1b2, Rhbdf2, Cgrrf1, Gpatch4, Slc5a3, Ndrg1, Cgref1, Thrsp, Lgr4, Rrp1b, Topbp1, Srsf2, Acd, Gmfb, Tmem164, Kynu, Stk4, Tprn,
Ccm2, Paxbp1, Ago2, Fnip2, Grb10, Nrbp2, Ppp2r2d, Ercc6, GM50478, Rnps1, Zfp703, Prpf39, Dpy19l3, Tuba4a, Nol8, Rpp38, Zbtb21, Timcc, Ppp2r1b, Nup54, Zfp414, Arih1, Snap29, Supt20h, Actg1,
Eif3d, Heatr1, Rcbtb1, Elapor1, Hmgcr, Acox3, Nek6, Slc17a3, Stac3, Nars1, Zer1, Slc25a23, Hsph1, Phlda3, Tcerg1, Ehhadh, Katnbl1, Hspa5, Strn3, Setd7, C1h19orf48, Asns, Pspc1, Cacybp, LOC100912151,
Ndufaf4, Coq10a, Kpna4, Zfp612, Gclm, Sars1, Mphosph6, Bud23, Srxn1, Emc6, Ccl22, Sdad1, Gpt2, Col18a1, Dedd, Prmt3, Stip1, Ttc27, Spring1, Acbd4, Slc35e3, Urad, Klf6, Insig2, Khnyn,
Nfe2l2, Apex1, Ajuba, Gnat1, Smoc1, Eif2s2, Rbm17, Ppat, Ppl, Stbd1, Coxfa4l3, Pla2g12a, Sfxn5, Jpt1, G0s2, Akap17a, Gstm4, Tmem41a, Slc7a6os, Fbxl5, Znrf2, Mafb, U2af1, Mphosph10, Dnajb9,
Gin1, Plaa, Ccdc134, Pa2g4, Iws1, Tsc22d1, Mipep, LOC100361067, Ccl4, Stard4, C2cd2l, Ttpal, Sdcbp, Nap1l1, Arhgap21, Nup205, Sall1, Katna1, Stn1, Gpr108, Large1, Inhba, Bop1, Tubb2a, Arhgap5,
Rapgef5, Otud4, Rpf2, Ezr, Ccdc86, Lrrn4, Nqo1, Gbp2, Pus3, Hykk, Optn, Aldh1a7, Gas5, Ccng1, Cxcl10, Rbm39

Gene set: 9hr methapyrilene
